Organism: Homo sapiens
Source: Enrichr library LINCS L1000 Chem Pert
Set type: genes differentially expressed after treatment with a drug or compound
Resource: https://clue.io/

Up-regulated or higher (29):
ALDH3A1 ANGPT2 ARHGAP22 ATP5PF CASKIN2 CD7 CD81 CLEC7A COPZ2 CYP2A7 DPYD DSCR4 EIF5A FZD1 HLA-DRA HNRNPL IGHM KCND3 KIAA0485 KRTAP2-4 L1CAM LOC100170939 MAGEB2 METTL4 NALF2
NOC2L P2RY2 POU3F2 RPAP1

Down-regulated or lower (41):
ABCA6, ADCK2, ADCYAP1, ADM, AHSA1, AHSG, AKAP13, ARHGAP25, ATP2B2, ATP2B3, BCLAF1, BTNL3, CACNA1C, CACNB2, CD8B, CFH, CNTNAP2, CPNE3, CRB1, CRLF1, DPM2, HAX1, HESX1, IGF1R, IGF2R,
IGFALS, INTS9, ISL1, JPT2, KAZN, KIF5B, NPM1, NPR2, NR0B1, NR0B2, PTPN21, SPICE1, TBC1D1, TOP2A, UBE2J1, ZNF768

Gene set: CPC007 A549 6H-BRD-K97629076-10.0
